Gene set: systemic lupus erythematosus DOID-9074 mouse GSE2376 sample 633
Species: Mus musculus
Database: Enrichr library Disease Perturbations from GEO
Study: GSE2376
Set type: genes differentially expressed in disease samples or models against controls
Resource: http://www.ncbi.nlm.nih.gov/geo/

Up-regulated or higher (331):
Ablim1 Acsl5 Actg1 Akna Alas2 Alox5ap Anp32b Arfgef1 Arl5a Arl6ip1 Arpc3 Arpc5 Atm Atp11b Atp5f1b Atp5f1c Atp5mc3 AU020206 AW112010 B230219D22Rik B2m Batf BC094435 Bcl11b Bnip3l
Bpgm C78339 Ca2 Calr Capza1 Casp1 Cbfb Ccl5 Cct2 Cd24a Cd44 Cd83 Cd84 Cdk5rap1 Cfl1 Chmp4b Clic1 Clint1 Clptm1l Cltc Cmas Cnih1 Cnn2 Cnot1 Copa
Cpne3 Cst7 Ctbp1 Ctla4 Ctnnb1 Ctsb Ctss Ctsw Cxcr3 Cxcr5 Cyba Cyfip1 Ddit4 Ddx39b Dennd2d Dnajc8 Dock2 Dtx1 Eef1a1 Eef2 Egr1 Eif3e Eif4h Eif5 Eno1
Eno1b Epb41 Ephx1 Erdr1x Fech Fermt3 Flna Fyb1 Fyn Gabarapl2 Gapdh Gas5 Gbp2 Gbp3 Gbp6 Ghitm Gimap3 Gimap4 Gimap6 Gimap7 Gltp Gm10335 Gm10709 Gm12508 Gm16374
Gm3373 Gm4076 Gm5526 Gpi1 Gpx1 Grn Gstp1 H2-M3 H2-Q6 H2-Q7 H2-T23 H2ac23 H2az1 Hacd3 Hadhb Hba-a1 Hbb-b1 Hcls1 Hectd1 Hopx Hpf1 Icos Ifi209 Ifi27l2a Ifi47
Ifitm3 Igfbp4 Ighg Ighg2b Igtp Iigp1 Ikbke Il2rb Irgm1 Irgm2 Iscu Isg20 Itgal Itgb2 Itm2b Izumo1r Jak1 Jak3 Kcnn4 Kdm3b Kpna2 Lamp1 Lck Ldha Lgals1
Lgals3 Lgals3bp LOC100503055 LOC630855 LOC665506 Lpxn Lrp10 Ly6a Ly6c1 Lyz1 Lyz2 Man2a1 Map4k2 Mbnl1 Mdfic Mgst2 Mki67 Mkrn1 Mlec Mndal Mob1a Mpeg1 Ms4a4b Ms4a6b Msn
Psap Myl6 Ndufa13 Ndufv3 Neat1 Nek7 Nfatc1 Nfkb1 Ngdn Ngly1 Ngp Nme2 Nono Cnp Nrp1 Nsg2 Nup210 Oaz1-ps Osbp P4hb Pabpc1 Paip2 Parp14 Parp9 Pcbp2
Pclaf Pdcd1 Pgk1 Pim2 Pkm Plac8 Pnp Ppia Ppm1m Ppp1cc Ppp1r18 Ppp2r1a Ppp2r5a Pptc7 Prdx5 Prkar1a Prkch Prpf8 Prr13 Psmb5 Psmb8 Psme2 Ptpn1 Ptpn22 Ptprc
Pttg1 Rab8b Rac2 Rack1 Rapgef6 Rassf5 Rbck1 Retreg1 Rflnb Rgs10 Rilpl2 Rmnd5a Rnaset2a Rnf10 Rnf111 Rnf145 Rnf149 Rnf19a Rpgrip1 Rpl10 Rpl13 Rpl13a Rpl17-ps10 Rpl18 Rpl22
Rpl23 Rpl23a Rpl26 Rpl28 Rpl34 Rpl37a Rpl38 Rpl5 Rpl7a Rplp1 Rps11 Rps13 Rps16-ps2 Rps2 Rps3 Rps4x Rps6 Rps6-ps4 Rps6ka1 Rps9 Rpsa Rsad2 Rtp4 S100a11 S100a4
S100a6 S100a8 S100a9 Samhd1 Saraf Sdhb Sec24c Selenot Sema4d Sla Serpina3g Sesn3 Slc25a3 Slc25a37 Slc25a39 Slc25a5 Slc4a7 Slfn2 Slfn8 Smc4 Smpdl3a Snca Socs3 Spata13 Spcs3
Srgn St6gal1 Stat1 Stat3 Stat4 Supt5 Tcf7 Tent5c Tgtp1 Thy1 Tmbim6 Tmem131 Tmsb4x Tnfrsf13b Tnfrsf25 Tpt1 Trim21 Trim30a Trim34a Trim59 Trpc4ap Tuba1b Tyrobp Uba1 Ubb-ps
Uba52 Ucp2 Vcp Vim Wasf2 Ypel3

Down-regulated or lower (269):
1200015M12Rik, 1200016E24RIK, 1700097N02Rik, 2410004B18Rik, 3930401B19Rik, Actb, Ago2, Akap8, Akirin2, Aldoa, Arf6, Arhgdib, Arl4c, Arl6ip5, Arln, Atf4, Atp1b1, Atp1b3, Atp5f1e, Atp6v0e, Btf3, Btg1, Btg2, Bzw1, Cacybp,
Calm1, Cbx4, Ccnl1, Ccr7, Cct6a, Cd5, Cd52, Chchd2, Chchd2l2, Chordc1, Clec2d, Clta, Cnbp, Cotl1, Cox4i1, Cox6a1, Coxfa4, Crip1, Cst3, Cytip, D18ERTD232E, Ddx3x, Ddx5, Ddx6, Dgka,
Dnaja1, Dnajb1, Dnajb9, Dusp1, Dusp2, Dynll1, E430024C06RIK, Eef1b2, Eef1d, Eef1g, Eif1, Eif4a2, Emg1, Emp3, Enc1, Ero1a, Ets1, Evl, Ezr, Fau, Fos, Foxn2, Foxp1, Fth1, Ftl1,
Ftl2-ps, Fxyd5, Gm10268, Gm10269, Gm12191, Gm13363, Gm13430, GM19420, Gm19579, GM20253, Gm2710, Gm3150, Gm5643, Gm5805, Gm5879, Gm6402, Gm6788, Grcc10, H3f3a, H3f3b, H3f5, Hcst, Hexim1, Higd2a, Hmgb1,
Hnrnpa1, Hnrnpa2b1, Hnrnpab, Hnrnpf, Hnrnph1, Hnrnpk, Hnrnpu, Hsp90aa1, Hspa1a, Hspa1b, Hspa5, Hspa8, Hspd1, Hspe1, Hsph1, Ier2, Ier5, Igkv8-30, Il2rg, Il7r, Iqgap1, Jchain, Jun, Junb, Jund,
Klf2, Klf6, Laptm4a, Lef1, LOC100044627, LOC100048552, Lsm5, Ltb, Magoh, Malat1, Marchf7, Matr3, Max, Morf4l2, Mrpl24, Mrpl30, Mycbp2, Ndufa1, Ndufa2, Ndufa3, Ndufa6, Nfkbia, Nop10, Npc2, Npm1,
Nr4a1, Nxf1, Oser1, Pcbp1, Pdcd4, Pdia3, Pdlim4, Pfdn2, Pfdn5, Pfn1, Pnrc1, Polr2k, Ppib, Ppp1r15a, Ppp4c, Prdx6, Prkcq, Cap1, Psenen, Ptges3, Ptma, Ptpn18, Ptpn6, Rabac1, Rap1b,
Rbm3, Rbm39, Rgs1, Rgs2, Rhoa, Rhob, Zfp36, Rnf167, Rpl10a, Rpl11, Rpl12, Rpl14, Rpl15, Rpl17-ps9, Rpl22l1, Rpl27, Rpl27a, Rpl3, Rpl31-ps12, Rpl35a, Rpl36, Rpl36al, Rpl36a, Rpl37rt, Rpl39, Rpl4,
Rpl41, Rpl7, Rpl8, Rplp0, Rps12, Rps14, Rps15, Rps15a, Rps17, Rps19, Rps20, Rps25, Rps27, Rps27rt, Rps28, Rps29, Rps5, Rps7, Rps8, Rsl1d1, S100a10, Sars1, Sat1, Scg5, Selenok,
Selenop, Sell, Serf2, Sgk1, Sgms1, Sh3bgrl3, Skp1, Slc20a1, Slc38a2, Slc3a2, Snhg8, Snord47, Snrpd3, Snrpe, Snrpg, Sp3, Srpk1, Srsf2, Srsf5, Srsf6, Srsf7, Stk17b, Supt4b, Syf2, Tcra,
Tdrp, Tle5, Tmem87a, Tmsb10, Tnfaip3, Tob1, Tomm20, Tra2b, Tuba1a, Tuba4a, Tubb5, U2af1, Ubc, Vti1b, Xlr4c, Ywhah, Zfp36l1, Zfp36l2
